# propidium iodide-6277

Organism: Homo sapiens
Source: Enrichr library Old CMAP
Set type: genes differentially expressed after treatment with a drug or compound
Resource: http://www.broadinstitute.org/cmap/

Up-regulated or higher (100):
ARAP2 ATP8B2 BCAS1 CA5BP1 CFHR2 CHD5 CLPS CNNM1 CNOT9 CUL4B DMP1 DOCK5 EGFR EIF4G2 ELOVL5 EML3 EPHB4 ESR1 ESRRA FBXO42 FRMPD1 FUT6 GOLGA8A GPC1 GPNMB
GRIP2 GUK1 H4C4 H4C5 HMOX1 HTR1B IFI6 IL1RN IL22 INPP5B IRF4 ITPK1 KCNH2 KCNN1 KIF25 KRT31 LAT2 LILRB2 LOC171220 LONP2 MANBA MAPK11 MMRN2 MT1G MTHFR
MYL4 NCR2 NDUFAF5 NEUROD4 NF2 NOCT NSD3 NUP214 OASL ONECUT2 OSGIN2 PAQR6 PDCD2 PDLIM7 PIGC PIN4 PLA2G5 PLCB3 PLK4 PPT2 PSMD5 PTPN11 PTPN21 RAB40A RBP4
RCAN1 RER1 RPH3A SAMD9 SLC6A9 SLC7A1 SNCA SORBS3 SPPL2B SPTLC3 STAG3 SUPT7L TBC1D5 TCF3 TEX261 TFPI TK2 TMEM254 TMT1A TRIM21 TTC28 UGT2B17 VAX2 ZCCHC24 ZNF197

Down-regulated or lower (100):
- ACIN1 (apoptotic chromatin condensation inducer 1)
- ACYP1 (acylphosphatase 1)
- AEN (apoptosis enhancing nuclease)
- ALOX12P2 (arachidonate 12-lipoxygenase pseudogene 2)
- ANKZF1 (ankyrin repeat and zinc finger peptidyl tRNA hydrolase 1)
- ARHGAP10 (Rho GTPase activating protein 10)
- ARHGEF10L (Rho guanine nucleotide exchange factor 10 like)
- ARID4A (AT-rich interaction domain 4A)
- ASB9 (ankyrin repeat and SOCS box containing 9)
- ASPHD1 (aspartate beta-hydroxylase domain containing 1)
- C17orf75 (chromosome 17 open reading frame 75)
- CAPN1 (calpain 1)
- CBR4 (carbonyl reductase 4)
- CCDC15 (coiled-coil domain containing 15)
- CCDC85C (coiled-coil domain containing 85C)
- CDKL3 (cyclin dependent kinase like 3)
- CHIC2 (cysteine rich hydrophobic domain 2)
- CLDN15 (claudin 15)
- CLN6 (CLN6 transmembrane ER protein)
- CMTR1 (cap methyltransferase 1)
- COPS7B (COP9 signalosome subunit 7B)
- CWC25 (CWC25 spliceosome associated protein)
- CWF19L1 (CWF19 like cell cycle control factor 1)
- DCAF10 (DDB1 and CUL4 associated factor 10)
- DHRS11 (dehydrogenase/reductase 11)
- DNAJB2 (DnaJ heat shock protein family (Hsp40) member B2)
- DOCK1 (dedicator of cytokinesis 1)
- EFHC1 (EF-hand domain containing 1)
- ERF (ETS2 repressor factor)
- EXD2 (exonuclease 3'-5' domain containing 2)
- EYA2 (EYA transcriptional coactivator and phosphatase 2)
- F8 (coagulation factor VIII)
- FERRY3 (FERRY endosomal RAB5 effector complex subunit 3)
- FZD2 (frizzled class receptor 2)
- FZD3 (frizzled class receptor 3)
- GDPD3 (glycerophosphodiester phosphodiesterase domain containing 3)
- GGNBP2 (gametogenetin binding protein 2)
- GNA13 (G protein subunit alpha 13)
- GTF2I (general transcription factor IIi)
- H2AJ (H2A.J histone)
- HECA (HECA ribonucleoprotein granule regulator)
- HOOK1 (hook microtubule tethering protein 1)
- ISYNA1 (inositol-3-phosphate synthase 1)
- KIZ (kizuna centrosomal protein)
- KLF10 (KLF transcription factor 10)
- LMNB1 (lamin B1)
- LRRFIP2 (LRR binding FLII interacting protein 2)
- MANEA (mannosidase endo-alpha)
- MED15 (mediator complex subunit 15)
- METTL18 (methyltransferase 18, RPL3 N3(tau)-histidine)
- MINDY3 (MINDY lysine 48 deubiquitinase 3)
- MRPL52 (mitochondrial ribosomal protein L52)
- MYLIP (myosin regulatory light chain interacting protein)
- NAA16 (N-alpha-acetyltransferase 16, NatA auxiliary subunit)
- NAGPA (N-acetylglucosamine-1-phosphodiester alpha-N-acetylglucosaminidase)
- NBEAL2 (neurobeachin like 2)
- NCAPD2 (non-SMC condensin I complex subunit D2)
- NCSTN (nicastrin)
- NEIL3 (nei like DNA glycosylase 3)
- NEO1 (neogenin 1)
- OGFOD1 (2-oxoglutarate and iron dependent oxygenase domain containing 1)
- OSGEPL1 (O-sialoglycoprotein endopeptidase like 1)
- OSTM1 (osteoclastogenesis associated transmembrane protein 1)
- PARG (poly(ADP-ribose) glycohydrolase)
- PC (pyruvate carboxylase)
- PECR (peroxisomal trans-2-enoyl-CoA reductase)
- PLEKHO1 (pleckstrin homology domain containing O1)
- POMZP3 (POM121 and ZP3 fusion)
- QTRT1 (queuine tRNA-ribosyltransferase catalytic subunit 1)
- RAC3 (Rac family small GTPase 3)
- RAPGEFL1 (Rap guanine nucleotide exchange factor like 1)
- RBL1 (RB transcriptional corepressor like 1)
- RCBTB1 (RCC1 and BTB domain containing protein 1)
- RIPK1 (receptor interacting serine/threonine kinase 1)
- ROBO1 (roundabout guidance receptor 1)
- RPS6KA4 (ribosomal protein S6 kinase A4)
- SALL2 (spalt like transcription factor 2)
- SCMH1 (Scm polycomb group protein homolog 1)
- SCO2 (synthesis of cytochrome C oxidase 2)
- SEC61A2 (SEC61 translocon subunit alpha 2)
- SERTAD3 (SERTA domain containing 3)
- SEZ6L2 (seizure related 6 homolog like 2)
- SLC31A1 (solute carrier family 31 member 1)
- SLC38A12 (solute carrier family 38 member 12)
- SPAG1 (sperm associated antigen 1)
- STBD1 (starch binding domain 1)
- SYNGR3 (synaptogyrin 3)
- TCTA (T cell leukemia translocation altered)
- TDRD1 (tudor domain containing 1)
- TEFM (transcription elongation factor, mitochondrial)
- TIMM22 (translocase of inner mitochondrial membrane 22)
- TMEM134 (transmembrane protein 134)
- TNFSF13 (TNF superfamily member 13)
- TOGARAM1 (TOG array regulator of axonemal microtubules 1)
- TPST2 (tyrosylprotein sulfotransferase 2)
- TRMU (tRNA mitochondrial 2-thiouridylase)
- UBXN6 (UBX domain protein 6)
- WLS (Wnt ligand secretion mediator)
- ZBTB24 (zinc finger and BTB domain containing 24)
- ZNF668 (zinc finger protein 668)
